Organism: Mus musculus
Source: Enrichr library SysMyo Muscle Gene Sets
Set type: genes differentially expressed in disease samples or models against controls
Resource: http://sys-myo.rhcloud.com/

Up-regulated or higher (197):
Phtf2 Pcm1 Rab40b Zbtb11 Eya1 Bbip1 Mllt3 Zfp654 Upf2 Cdkn2d Rap2c Acyp2 Mef2c Chac2 Lep Ppp3cb Kif21a Zfp143 Larp4 Zcchc2 Snx5 Lnpk Trbj2-1 Samtor Mtm1
Mex3c Cpe Tomm70a Aktip Zcchc10 Osbpl8 Stxbp3 Dpy19l4 Tmem123 Bex1 Pnrc2 Eloc Cnbp Fam199x Spopl Dnajb5 Rnft1 Rad21 Lrif1 Zbtb44 Chrnb1 Pik3r3 Erbin Mzt1 Sirt1
Nucleolin Ssb Smim10l1 Pnrc1 Eif2a Rps24-ps3 Cdc50a 4930429F24Rik Cdc42bpg Rnf103 Mettl22 Sec63 Rbm24 Cwf19l2 Zfp942 Eif5b Qser1 Acyp1 Dtwd2 Nsmaf Rpf2 Usp14 Ola1 Fam13c Gtf2a2
Fbxl3 Rnf144b Ppp1cb Dnajc3 Ino80c Tsc22d2 Wdr44 Cep170 9330159F19Rik Lemd3 Zfp518a Skp1 Pde7a Ran Kansl1l Klhl7 Selenot Fech Slc38a2 Dmxl1 Asb13 Uap1 Nin Sec11c Gm9892
Capn7 Dhx15 Eea1 Zfp1006 Fcho2 Socs6 Ints6 Mrpl18 Gprasp1 Morc3 Becn1 Epc2 Tgfb2 Atf1 Neb Stradb Borcs7 Sos2 Ranbp2 Cavin4 Fbxo11 Fam174a Sgpp1 Sgms1 Rai14
Sap30 Senp2 Pcmtd2 Map3k7 Tmem109 Dmd Nol8 Zfp944 Fnip1 Msrb3 Cipc Fstl3 Tsg101 RP24-470M22.10 Bpgm Cpeb2 Casp8ap2 Fbxo22 AI987944 Usf3 Pkp2 Klhdc2 Cog5 Naa50 Zfp51
Bcas2 Jph1 Gm12669 Mib1 Usp45 Trp63 Itpr1 Fkbp3 Ankrd10 Dnajb9 Slc25a16 Napb Zfp367 Fam204a Ktn1 Lactb Rai2 Enpp4 Csgalnact2 Mss51 Aff1 Tmem237 Anapc4 Rnpc3 Gtpbp4
Gclc Zfp719 Thoc1 Eif2s3y Miga1 Ntmt2 Oard1 Hook1 Ddx3y Luc7l2 Ik Tmem170b 2510039O18Rik Hnrnph1 Mtmr6 Gm5436 Trim23 Glo1 Eda2r Zfp62 Rad17 Ebag9

Gene set: MGS1485 Murine skel muscle high fat diet 24wk v 12wk E-TABM-1039
Study: E-TABM-1039
